TBR1
Homo sapiens, CM4AI KOLF21J CRISPRi Gene Perturbation Atlas, Harmonizome

Up-regulated genes (284):
DNAJC22, GAD1, SPMAP1, FAM193B, NCR3, FIP1L1, TSSK4, FEZ1, NPNT, LINGO2, ZAP70, IHH, NAT2, FIMP1, HNRNPD, TPMT, GSG1L2, FCRLB, SCG2, ZNF853, PSMG4, P2RX7, RBM33, CD27, VPS26A,
PRR35, TNNI1, VIT, SIGLEC1, DDX4, VWC2, ZNF257, EGR2, PTPN22, ARHGAP20, FAM167B, ENTPD3, MATR3, SLC35G1, AQP3, AFG1L, RSAD2, PDSS2, TMEM156, SLFN12L, RUMY4, CD5L, LRRK2, ZNF319, NXNL2,
GPT, DEFB135, MZB1, CAPS, MOSPD3, TMEM204, TBC1D26, PLEK2, SAA2, UGT1A8, HELZ, TGFBRAP1, IL33, GALNT2, SLC9B1, SDR16C5, SHOX2, HTR3C, LPAR5, KCNJ9, MB21D2, OR10R2, ACVRL1, BANF2, WNK2,
GSTT2B, VCX3B, EDEM1, ITGAM, IKZF4, SKOR2, ADPRH, MPPE1, RUFY4, DNAI7, LAMP5, OOSP1, DNAJC5G, NTF4, EVPLL, CXCL2, ENPP6, GLOD5, PTH2, ATOH8, NPAS4, SPEGNB, HABP4, GUCA1C, SERPINA10,
RPS27, GPHN, LAMB3, OR52N5, FGD5, OR2F1, LRRC46, LCN1, CPA3, TMC3, MS4A4E, SEMA3G, UBE2NL, RRM2B, GPR62, ITGA2, PLA2G2D, CREG2, CD160, UNC80, STRIT1, GALNT11, SST, GRAPL, ASCL3,
CFAP53, CMAS, PDE6A, APC, PRR4, IL40, MGAM2, DLL4, YLPM1, TNS4, COL9A2, CDHR1, TRIM31, KCNJ5, INSL6, IFIT2, ANKRD20A1, CYBB, NUTM2F, SHOC1, CDK5RAP1, ADGRG6, SPRED2, SLC5A10, LMTK2,
OPRK1, RASSF5, TPPP, MPHOSPH8, C9, IL12A, GLYATL3, PIAS3, ZNF776, CCNA1, CYC1, SIGLEC15, DIPK1C, RARRES1, OOSP3, GPR15LG, LPO, ZC3H11D, CCND1, MPIG6B, SPATA31H1, LURAP1L, FAM163A, FRG2C, C9orf78,
FAM228A, RBM44, PLXDC2, HSD11B1, OR52P1, C12orf43, CLCF1, SFTPB, GPR52, FMO2, H4C4, NFE2, NAAA, GPR151, LRRD1, LRIT3, CYRIB, GDF7, NOD2, HCLS1, LORICRIN, TLR8, TMEM45B, SERPINE1, TUBG1,
OR52K2, ZDHHC11B, SLC26A1, PPP1R27, AHDC1, KRT15, PRAP1, BCL2L15, SLC26A6, AICDA, SPACDR, THBS1, GPR137C, SLIT1, GUCA1B, LTB, GPR22, CLIP4, DRD3, GTSF1, SUN3, ADGRG7, AKNA, CALHM3, SV2B,
SMOC1, FBXO25, CHIT1, CCR6, PTGFR, ADRB2, PEAR1, PXDC1, OR14A16, PMP2, PLXNB3, ALDOB, NUTM2G, MMP10, SLC25A41, CAMP, SLAMF1, MAP3K19, CAMK2B, ZMYND19, CASK, FOXJ1, CYP4A22, GGN, GJA10,
SHISA8, ACY3, UNC93A, GBA3, SETMAR, ST8SIA3, BRD9, CCDC107, ESAM, PANK1, NT5C1B, COPZ2, ASB5, ADAMTS8, GBP4, TMPRSS15, FEZ2, SLC39A12, PERM1, NACA2, SPATA4, NPAP1, UCP3, SPACA1, PCDH8,
CDKN2B, BATF2, RANBP3L, VPREB3, TMED9, PTPRU, GALNT5, CTXND1, IGFBPL1
